Organism: Homo sapiens
Source: Harmonizome dataset CM4AI KOLF21J CRISPRi Gene Perturbation Atlas
Set type: gene perturbation
Association: gene-gene perturbation associations by differential expression of gene A following perturbation of gene B
Measurement: gene expression by RNA-seq

Increased expression (211):
LOX, RAX, TMEM151A, SSTR1, GLYAT, OSGIN1, NOD2, ADTRP, CABS1, SCGB3A1, SPAM1, IZUMO3, TSSK4, TARP, FOXL1, CFHR4, GJA3, ENPP6, SLC26A1, NPPC, OR2J2, TUBB8, PSCA, DLL4, ADAT3,
OXT, TRPC5OS, RASSF6, MYO16, ZAP70, LOC124900192, TNS4, MS4A15, NUGGC, ADAD2, GIMAP4, SLC9C2, SLC5A11, ABCG5, C1orf141, FSCN2, MEIG1, P2RY2, SAXO5, PDF, CEACAM5, SLC2A5, APOBEC3H, LMNTD1, CYP4F8,
ARMCX5-GPRASP2, UGT2B7, HTRA4, GIPC3, NECTIN4, MAP3K4-AS1, REELD1, H2BW2, CBY2, CFAP206, TMEM273, TMEM271, CCN3, LAMA4, ZAR1L, CATSPER3, MEOX1, NXPE2, PTPRH, IL12RB1, IL36B, ELAVL4, SLC22A16, LRIT3, ADGRG1,
GZMA, TIMD4, VCX3A, ADPRH, MS4A13, EXOC3L4, KLRF1, SLAMF1, MYH13, P2RY4, CYP2A6, STMND1, IL36R, POU3F2, CYP26B1, AMER2, MT1A, ZNF534, GALNT15, ATP6V0D2, FCAR, FBXO40, PSMA8, SPATA9, DMBT1,
ISLR, KIF4B, ADAMDEC1, RNASE11, KAZALD1, TREH, TAF7L, PCDHGA2, DQX1, COX7B2, C18orf63, GAGE10, CCL25, LRCOL1, DOC2B, TMPRSS13, LYZL4, LRRC15, AOC1, UBXN10, IDI2, OR14A2, LY6G6D, POPDC2, CACNG3,
ICAM2, GJB6, PITX3, EVI2A, GALP, CFH, ZNF511, CHRDL2, PADI1, PF4V1, AHSG, IL33, FOXG1, TGM6, AGAP2, ZPBP, CYGB, GALNT11, CCNYL1, MPP7, FZD2, UBR2, NF1, SHROOM2, MTFR1,
UBFD1, ZNF433, CPSF1, XYLT2, NXPH4, HTR1B, IZUMO1, PKHD1L1, POMT2, ZNF93, RTN1, BECN1, PI4KA, OXCT1, EGLN1, THOP1, HSPA8, UCP3, FBXO27, CA13, GYG2, COPG1, LAT, GPSM3, RHBG,
MTHFR, ATP13A4, NWD2, MAT2A, LRRD1, TF, IARS2, GZF1, CEP135, VAMP2, TIMM21, CHIC1, ZNF227, SEMA4F, RFNG, FAT4, ANPEP, COX17, MAF, SWI5, ETFDH, SCO1, HMGN2, PPAN, CCDC66,
VAT1L, ACAP1, HSPD1, ZNF391, SLCO6A1, SLC25A37, SERP2, PECR, NAA25, MASP1, LPCAT1

Decreased expression (96):
RGPD1, ZFP57, USP26, SIX1, PLA2G4B, PIGZ, CPED1, SMKR1, TLE6, HSD17B13, NOS2, BIN2, FAM221B, GPR20, EBI3, PSD2, GPRASP1, ASB12, AADACL3, BTLA, A1CF, TMIE, ETNPPL, PLCZ1, EPHA3,
RHCG, TMEM40, MROH5, LOC124903233, CCNI2, PRRT1B, ANKRD42-DT, RBM44, GCNT7, AGXT2, FAM209A, POLR2J2, CBX8, C2orf66, CLEC4A, JAG2, STAG3, RWDD2A, ICOSLG, WDR74, TRAPPC10, C14orf39, PPP2R3A, COPS2, RGPD5,
MMP24, NALCN, CENPVL3, CITED4, ACSL3, POLR2B, FAM111A, SCAP, SDHD, HK1, RAD21, GLT8D1, TYW1, IDO1, NBN, SETD5, ABCC5, IQCC, SDR42E1, CCDC159, NICN1, CBFA2T2, INTS11, UST, VAPA,
AP5S1, GIGYF2, MICU1, C11orf96, BAIAP3, TPD52, KANK2, C5orf58, DNAAF19, GLRA1, ZNF721, PCDH15, UBAP1, ARL13B, GPRASP2, RAI14, PTPRT, SP2, HSD17B6, FOXN3, MYG1

Gene list: TMEM205
transmembrane protein 205.  (NCBI Entrez Gene Database, 374882)
